Gene set: Stella Excessive Novo Oogenesis GSE78149 3
Species: Mus musculus
Database: Enrichr library RNAseq Automatic GEO Signatures Mouse
Study: GSE78149
Set type: genes differentially expressed between conditions of a GEO RNA-seq study

Up-regulated or higher (250):
Pals1, GM17258, Pinx1, Dctd, Siral2, Scaf8, Sclt1, Socs6, Prkar2a, Smim11, Cpne1, Pan2, Actr2, Daam1, Plk4, Hus1, Ipo8, Phf13, Slc25a16, Orc6, Sms, Gtpbp10, Ddi2, Gm28438, Phf3,
Rell1, Spart, GM17420, RP23-323L3.7, Cdca4, Gm44487, Socs7, Nckap5, Crk, Plekha5, Kmt2c, Litaf, Foxn2, Brd7, Gpm6a, Ankrd17, Ppp1r15a, Rab14, Pard6b, Gm5946, Srek1ip1, Chp1, Pom121, Cttnbp2, Tshz1,
Carmil1, Top1, Anln, Gtf2a1, Gm12895, Reps1, Abhd3, Tgds, Fchsd2, Crabp2, Unc50, Mtrnr2l7, Sinhcaf, Stbd1, Raf1, Sh3bgrl2, Fyco1, Umad1, Pde3b, Med15, Amfr, Ufl1, Rbbp7, Tfdp1, H3f3b,
Cenpi, Dusp1, Atl1, Map2k1, Eif5b, Ubfd1, Cdc34b, Baz1b, Rasa3, Ryk, Trp53bp1, Fam168a, Sft2d1, Taf4, Chfr, Mphosph6, Srrm1, Ttc8, Plekha8, Smad1, Wdr47, Tulp3, Suco, Bmp2k, Arl6,
Iqgap2, Zfp106, Psme4, Rnps1, Itga6, Lrp6, Slc16a10, Gpd2, Ppfia1, Sbf2, Tmtc3, Prpf38b, Ccdc69, Ubqln1, Tiam2, Tmem87b, Myh15, Dcp1a, Xrn2, Evi5, Stxbp5, Ankrd26, Ric1, Esyt2, Tspan5,
Gatad2b, Lsm14a, Ss18, Rasa2, Pthlh, Gm12896, Omt2a, Tcl1b2, Rnf20, Nhsl1, Slc9d1, Ube4b, Dnaaf5, Ppp1r3d, mt-Atp8, Atl2, Ythdc1, Cog3, Atad5, Dcaf5, Foxb2, Fam184a, Nfxl1, Gpatch1, Fastkd1,
Tnks, Ing3, Ptpn13, Tcf20, Mtbp, Casp8ap2, Ice1, Sptbn1, Herc2, Slc16a12, Tmem38b, Piga, Slc6a6, Tapt1, Slc23a2, Cdc37l1, Ncoa6, Sun1, Omt2b, Ankra2, Ddx60, Dock7, Cecr2, Pard6g, Rcor1,
Zcchc8, Kdm6a, Srgn, Slc60a1, Cdh1, Shprh, Tent4a, Golga5, Fam241b, Rbl2, Tiparp, Arid4a, Btbd10, Lpcat2, Pde8a, Gas2l3, Gm527, Ccna2, TAZ, Otud4, Dock9, Fbxo43, Ccdc6, Mapk6, Prlr,
C2cd3, Itga4, Pnn, Uso1, Slc35a5, Ddb2, Ubp1, Rchy1, Eif2ak4, Vmn2r-ps114, Agps, Suz12, RP23-402O17.1, Flcn, Rad21, GM15662, Zfp46, Rev1, Ibtk, Yap1, Arap2, B3galnt2, 9530068E07Rik, Pxk, Fmn2,
Smc3, Grip2, Cep55, Slc5a12, Ctnnd1, Nr3c1, Rpa3, Atp13a3, Atf2, Arl13b, Thumpd1, Obi1, Afap1l2, Rtf1, Efna1, Prr23a4, Arhgap21, Ccdc117, Gnai1, Pole2, Wapl, Sarnp, Speer1i, Ccdc34, Acap2

Down-regulated or lower (250):
Ergic3 Aimp2 Srp54a Napa Atp5pd Rpl24 Gja4 Lrrc59 Nudt9 Sipa1 Cyb5a Pdrg1 Ninj2 Ppil3 Rps5 Gm8797 Ubb-ps Ndufs8 Erhrt-ps Cdk1 Rps9 Rpl19 Bloc1s1 Eif3m Rnaseh2a
Rps6 Cox4i1 Rpl15-ps3 Cox17 Gm10039 Ndufs3 Tubb4b Rplp1 Tuba1b Rps27a Srrd Bola2 Atp5mf Gm21244 Rpl27 Hddc3 Gtsf1 Aurkaip1 Ndufa9 Rplp0 Rpl36al Map1lc3a Mecr Znrd2 Pak2
Fam162a Akr7a5 Dgcr6 AW822252 Naa38 Elof1 Rex1bd Pdlim7 Ndufs7 Coa7 Use1 Cpsf4l Rbx1-ps Gm13167 Nol12 Nubp2 Rpl18a Smim20 Gm4459 Rps29 Mrto4 Tomm40 Rps17 Pfdn6 Ndufa7
Psmb4 BC026585 Spc24 Orai1 Uqcrq Tmem245 Cimip1 Rps4x Chchd2 Rpl30 Eif1ax AC125149.3 Lancl1 Gm15427 Kdm5d 4930562C15Rik Rps19 Edf1 Ndufa11 Yipf3 Sil1 Cox7c Atp6v0c Zp1 Pde5a
Rpl21 Park7 Ndufb4c Cenpm Mrps18c Sp140l2 Atp5f1e Gm15542 Ndufa8 Vamp8 Ccdc124 Rpl41 Mrps24 Rpp21 Mrpl33 Atp5mc1 Snrpd2 Eif3g Dynlrb1 Aldoa Exosc5 Gemin7 Rpl7 Sgf29 Ckb
Nosip Grina Gins4 Setd4 Atp5po Gm6863 Mrpl28 Mif Uxt Mrpl55 Polr2k Mrpl4 Bud31 Mrps7 Naxe Eef1a1 Uchl1 Dynll1 Ndufb5 Arg2 Atp5pf Rab4b Snrnp25 Tomm22 Eef1d
Timm17a Tyms Zp3 Drap1 Aven Dppa5a Zp2 Khdc3 Rpl28 Acot13 Rpl35 Emg1 Gstt2 Rpl39 Mrps17 Ndufv2 Speer5-ps1 Cops6 Psmb1 Hint1 Rnaset2b Glrx5 Ndufb7 Timm13 Atp6v1e1
Nhp2 Mrps18a Fbxw26 Mrpl19 Acer3 Rps10 Rpl23a Rps18 Chmp2a Lsm10 Mcoln1 Ndufaf3 Timm10b Rpl10-ps1 Rps13 Rps11 Mrps22 Ndufb11 Ndufa2 Ndufv1 Prom1 Bola1 Lamtor4 Cox16 Rfc2
Mocos Stx5a Fcf1 Cnnm2 Trim71 Mdh2 Amn1 Clta Gng3 Alkbh7 Rpl29 Sh3bgrl3 Gpx4 Ddt Patl2 Psmb7 Sdhb Tlcd2 Gm14443 Mrpl58 Rpl28-ps1 Jpt1 Cst3 Med29 Exosc4
Xdh Sord Polr1h Ino80e Gm6264 Or1ab2 Sp140 Thap7 Rpl36 Zkscan3 Otub1 Polr2e Zfand2b Cope Rpl10a Eif3h Hexd Uba52 Wdr18 Rpl38 Rpl18 Pop5 Mrpl12 Rnasek Rpl7a
